Organism: Homo sapiens
Source: Harmonizome dataset LINCS L1000 CMAP CRISPR Knockout Consensus Signatures
Set type: gene perturbation
Association: gene-gene associations by differential expression of gene A following perturbation of gene B
Measurement: gene expression by L1000 assay

Increased expression (250):
SSBP2, SCGB2A1, AZGP1, PLK2, CFB, NEAT1, SCGB2A2, XIC, SNAI2, SCGB1D2, KRT7, DNAJA3, HSPA1A, KRT23, TM4SF1, CLU, LTF, KLF2, CFH, VAMP1, SERPINA1, G0S2, IL32, CP, METRN,
RTN2, LY96, RND3, TPBG, CD40, AKAP8, CRISP3, STK26, SIK1, HMOX1, TUBA4A, C1R, DCN, SOX9, S100P, GADD45A, HHEX, KRT17, ATF3, AK1, COL14A1, CTSK, ZNF91, TMEM47, PROS1,
PTK2, GAREM1, HSPB8, PLAAT3, PLXNC1, SOD2, TNFRSF10B, SLC38A1, KRAS, DDX21, NUPR1, CHI3L1, PDLIM4, PLTP, TYMP, YBX3, STEAP3, PDGFD, CYB5R1, BASP1, TBX3, PDGFRA, STC2, NPY1R, STOM,
FIS1, MBD1, CCL19, SLPI, PLAUR, CX3CR1, PEG3, MMP1, COL6A3, TAGLN, PERP, IFRD2, TBC1D9, OSR2, CTSD, PSCA, TUFT1, TBC1D4, ADAMTS1, TCIM, GAS1, MIR22HG, TSPYL5, BEX4, TMEM45A,
UCP2, OBSL1, MMP7, GOLGA8A, GALNT7, TFRC, KLHL41, TNFRSF12A, ENTPD4, RUNX1, TNNT1, ARPC1B, TCN1, PDGFRL, CXCL9, TRIM22, FILIP1L, SGK1, ASNS, RUNX1T1, DDX3X, DHRS2, POU2AF1, RAB9A, HAUS3,
PBX3, NNMT, TRIM29, NAA15, CEBPB, CDKN1A, GSDME, PLAAT4, COL6A2, FRY, IRAK3, MFAP5, FKBP11, ADIRF, C1S, DUSP5, BRD4, MMP10, TCF4, CYB5R2, IL6ST, KLF5, RYR1, PDE4DIP, ECM2,
GATM, TUBB6, AMOTL2, OXA1L, COL3A1, NID1, CRYAB, SAMD4A, TRIP6, CCNE1, LUM, DRC9, IFI30, RHOBTB3, ENTPD3, PLBD1, CLDN1, MYC, DCLK1, ZEB1, OFD1, MET, COL16A1, PIP, COL5A2,
TNNI2, PIK3IP1, CXCL6, SPATS2L, FHL2, TASOR2, NBPF10, COL15A1, CCDC86, FGF13, PBXIP1, ELK3, MAP7, SQSTM1, ZNF83, CDS1, FXYD3, ALOX5, ZFPM2, IFI27, CEL, SFRP4, JAK1, BCL6, HIC2,
AMIGO2, QDPR, BIK, HSPA6, PPP1R15A, DEPTOR, THBS2, ADRB2, KIF5B, DST, LOXL1, OLFML2B, DUSP6, MYL4, RIPK2, C3, APOL1, GREM1, PPP2R3A, HP, ORM1, DNAJB2, LRRFIP1, SLC38A2, RET,
SMC1A, LYPD3, PLSCR3, XAF1, TPM2, JCHAIN, GPNMB, PTGDS, CXCL12, ABCC5, CCN2, PPIF, AGT, ABHD3, SLC30A1, CXCL10, ZCCHC2, PDLIM3, TSPO, GBP2, MAFB, TACSTD2, LMO2, MB, COL1A2

Decreased expression (249):
GAPDH, EIF1AY, KDM5D, ATP6V1D, MAL, CHKB, MAOA, NEDD9, FZD5, CARMIL1, SFTPA2, CEACAM7, PRKCA, CEMIP, BMP4, MYCN, LRP4, RPS4Y1, IGFBP5, CD1B, CD1E, AOC1, SPINK4, GLO1, CAMK2N1,
HPGD, ZDHHC6, SUZ12, FABP1, NFATC3, LEFTY1, SPINK5, CCNB2, BPIFA1, SLC47A1, VSNL1, PCK1, ITGAE, CA9, HSD11B2, ENO2, LMO3, SFTPB, RHOT1, GLB1L2, CNPY3, BEX1, TNIP1, ITM2C, MTARC1,
DLGAP5, CLCA1, PNMA2, ESD, WIF1, DCXR, SLC27A2, OPHN1, CIT, CD200, RUBCNL, CDH3, LCP1, DDX3Y, CRNN, TXN, SMAGP, IGFBP2, BPHL, CDKN2C, IL17RB, NVL, LPCAT1, HS2ST1, TOX,
DIP2C, MATN2, KLK12, SCNN1A, RNF43, RAB25, KRT20, SPRED2, PITPNC1, HILPDA, ADORA2B, POLE2, GPA33, SCD, SNX11, IL1RAP, TGFBR2, HPCAL1, TPX2, KCNN2, TSPAN7, SKIC8, CCNA2, CALML3, TYR,
UGT2B17, GSTO1, FAM162A, RGS10, MMP12, S100B, PCSK1N, NPR3, RRAGA, ALDH3A2, PTTG1, CXCL3, GSTA1, UNC13B, EPHB2, LRRN3, PTCH1, EPN2, CD2, CYP3A5, MCOLN1, L1TD1, CCKBR, CRYL1, RNFT2,
SATB2, TYRP1, KLK13, CRNKL1, SDHAF3, SLC35A5, BLM, MAP2K6, DHRS3, LTA4H, ALDH1A2, PCOLCE2, HMGB3, CEACAM5, CASP2, PDE3B, CDKN3, FAR2, RNF144A, MUC4, MUC2, LAGE3, IFT52, HMGN4, CEACAM1,
COL4A6, GPM6A, PLPPR1, TCTN2, WFDC1, NOX1, NPTX1, RLN1, SERPINB6, CDH1, HBB, BCHE, CIB2, SELENOF, KIF20A, PTPRO, SLIT1, ATP10B, SCGB1A1, ASH2L, CD1D, JADE2, HMMR, NQO2, MKI67,
SALL2, ATP1B2, ECI2, PHLDA1, CA14, TM7SF2, SRC, ARL6IP1, CTNNB1, FOXG1, ITPK1, SPC25, ARSL, PRUNE2, MYRIP, LOC730101, B4GALT6, DPEP1, CD1A, KRT1, KLHL23, CRYBG1, SLC3A1, GNAS, NCAPD3,
UBB, NUTF2, SLC27A3, FXYD2, MZT2A, ACAA2, VIL1, SPOCK1, AP2B1, RHOA, NETO2, NDUFB6, ABCC3, SCN3A, GINS1, USP9Y, SMU1, CD1C, CES1, CD9, PCP4, SEMA4G, SLC2A4RG, PLPBP, CYP26A1,
AGPAT1, PIMREG, VBP1, MRS2, PEX11A, UGT2B15, ERG28, BCL11A, PCCA, ZDHHC4, CMAHP, MYB, KIF1B, TSPAN6, MREG, CAMK1, HMG20B, SH3GL3, B3GNT1, DLD, CARHSP1, CYP4A11, DEFA6, SH2D1A

Gene set: ISLR2
immunoglobulin superfamily containing leucine rich repeat 2 (NCBI Entrez Gene Database, 57611)
Link: https://ncbi.nlm.nih.gov/gene/57611
